Gene set: CREB5
Species: Homo sapiens
Database: Harmonizome dataset CM4AI KOLF21J CRISPRi Gene Perturbation Atlas
Description: cAMP responsive element binding protein 5. The product of this gene belongs to the CRE (cAMP response element)-binding protein family. Members of this family contain zinc-finger and bZIP DNA-binding domains. The encoded protein specifically binds to CRE as a homodimer or a heterodimer with c-Jun or CRE-BP1, and functions as a CRE-dependent trans-activator. Alternatively spliced transcript variants encoding different isoforms have been identified. [provided by RefSeq, Jul 2008] (NCBI Entrez Gene Database, 9586)
Set type: gene perturbation
Association: gene-gene perturbation associations by differential expression of gene A following perturbation of gene B
Measurement: gene expression by RNA-seq

Increased expression (247):
DNAI2, SLC25A41, TMEM191B, OR2AG1, LRRC55, PAX8, OLIG3, RSPO1, GRIA2, NUGGC, ALPK2, GRXCR2, HES7, FAM3D, P2RY6, HNF4A, CFHR3, NR1H4, SLC26A1, SPAM1, CELF3, NXPH3, PCDHB6, PECAM1, ARSF,
BSX, CPLX3, GSTT2, MPP4, MYL1, GPAT2, GRIFIN, SLC10A5, SGCA, FAM81B, SPDEF, CLEC14A, TSHZ1, PTGER1, GNAT3, MS4A15, TMEM217, KY, MAGED4, SPINK14, PTK6, FAM216B, LGALS2, MEIG1, ATP13A5,
CSNK2A2IP, SERTM2, POU2AF2, CFAP299, CCDC198, CCN5, PLAAT4, GUCY1A1, ANGPTL8, PTH1R, VN1R2, H3C14, CTXND1, SPMIP9, ZC3H11C, SPMAP2, STRIT1, TNS1-AS1, ANKRD42-DT, PRRT1B, CIMAP1B, OOSP4A, MDFIC2, MGAT4D, FMO2,
SMLR1, GJD2, SLC9A3, BHLHA9, ULBP2, CATSPER3, FCER2, CCR6, TRIM68, PCDHB11, PRB4, CDKN2C, TACR2, LMNTD1, TMPRSS4, ASB9, MYPN, C15orf62, HTR3C, DLK2, BEST3, FRK, VCX3B, PRB2, G6PC2,
ANKRD62, PTF1A, GOLGA6B, SULT2A1, C16orf78, IL1A, KLK15, CATIP, PCDHA13, KLHL41, TEKT2, EDN3, CYBB, PLA2G4E, KCNC2, MORC1, PCDHGB1, SPTBN5, TMEM132E, AKR1B15, EPGN, C20orf144, KLK2, PCDHAC2, IL27,
LAMB3, FKBP1C, TTC24, DRC7, RIIAD1, DMRTB1, SERPINB2, RASA4, CAPSL, SVOP, SAMD5, ANKRD55, SMIM17, AGAP2, MYLK2, MOBP, GSC2, PCDHGB5, LPO, AQP1, ABCD1, KCNH3, GPR179, VTCN1, CROCC2,
IL33, SP100, CMPK2, ADIRF, OXER1, ITPKA, GALP, CHRM1, ZC2HC1B, PADI3, DCST2, APOL6, IRX4, PRRX1, CLCNKB, TNFRSF18, TMEM41A, ACAD11, WDR5B, SCAP, DAPK3, ACTR1A, CCDC192, CYP2A13, CYP51A1,
KLHDC2, DYNC1H1, ID1, VWDE, ARID4A, PNMA8A, SCUBE3, DBR1, IL15RA, TMEM144, GPR78, PRSS53, CAMK2B, ASB14, SPTAN1, TRIM3, GNMT, DDX19B, ZNF20, BET1, CD28, ACP7, KCNIP3, TMEM132A, TM4SF20,
RIMKLB, SPTBN4, CASTOR2, NPIPB7, GDPD3, AKNAD1, DCAF17, IDUA, UBXN10, MAP6D1, RAMP3, C5AR1, SRF, SLF1, PRR14, AK1, CDKN2AIP, ZNF808, CAPZA1, MAF1, ACSL1, ANKLE2, ZBED8L, ROBO1, CYLD,
OGFOD1, CHCHD4, TMED9, RAB17, EDF1, RFWD3, TCF24, IQSEC1, ZNF75A, NEFM, RINL, PTEN, SAPCD1, MPPED1, SNORC, UTP25, PPP2R3C, LYAR, SLC8B1, ZC2HC1A, APCDD1L, NFE2L2

Decreased expression (132):
ACYP1, SLC22A1, CHD5, YTHDF2, XKR9, SLC14A2, AKR1D1, JAKMIP2, KYNU, SLCO1C1, POTEJ, PTGDR, TGM2, CPO, CFAP74, FMO3, RAD21L1, DUSP8, GBP4, ZNF441, POPDC2, DNAJC5G, RNF227, DUSP15, GHRL,
LRIT3, C1orf146, LCN15, ATP2B3, CAPS, HLA-DPA1, CYP27B1, MS4A12, NLRP3, BTNL9, FAM209A, RTL9, CCNA1, TCAP, TEX19, FAM209B, EPHA5, ANKRD53, SCNN1D, APBB1IP, ART4, ABTB1, PLET1, UBE3D, SPTB,
CLDN1, ZXDB, IKZF1, ALDH1A2, DYNLT1, HRK, SNX21, HTR1A, ZNF69, ZNF90, SIMC1, SV2C, PCNT, DDA1, VSNL1, ARF4, CCT2, NFKBIL1, CMC2, ENOPH1, PCDH20, HCST, ZNF79, SIAH1, SHISA9,
ADH4, ANAPC15, ILDR1, ACOT11, CHD6, DNASE1, TTLL5, NRXN2, CDCP1, MARCHF10, ZDHHC4, IPO9, FHIP2B, C19orf38, RBIS, NCOA1, HYKK, PER2, VEPH1, COL11A1, CAPN11, LTC4S, LGALS9, SPATA18, KCTD19,
ADGRD2, SPOCD1, AHRR, ZNF324, PCP4L1, SCT, ZBBX, VSIG10L, RBM39, GDPD5, ALPK3, CASP9, DLST, ACVR1B, CNN3, CPT1B, NXNL2, RALB, MFHAS1, RASGRP1, RPS6KA2, CETN2, SERPINB6, MYO6, SMAD6,
CNTRL, ANO8, SGIP1, PSMD11, HS3ST1, LHFPL1, ATP8B3
